Genome-Wide Mrnas Micrornas Eri2 GSE100610 1
Homo sapiens, Enrichr library RNAseq Automatic GEO Signatures Human

Study: GSE100610
Set type: genes differentially expressed between conditions of a GEO RNA-seq study

Up-regulated or higher (250):
MAB21L2, REX1BD, ASB4, SSBP4, H4C11, AC254944.1, KIF4B, PGM5P2, RPS15AP6, RP11-153M7.3, TMEM182, ASB3, AC112497.1, RP11-192H23.4, ZNF26, CTHRC1, B3GALT4, RP11-30B1.1, AC109486.1, SMIM11, KYNU, ALDH16A1, HTR2B, ATAD3B, RP11-124L9.2,
GNRHR2, SLC33A2, RHPN1, RP11-293A21.2, RP11-39E3.5, AC006042.8, AC129492.1, NDOR1, FGFR3, MPV17L, L1TD1, ITK, FRK, CCDC85B, FBXL6, AL354822.1, SHISA9, KIAA1328, GBP6, RP1-66H9.1, ASTN2, PPP1R16A, FAM228B, PCDHA4, PRELID1P3,
AL023806.1, CFAP69, NANOGP5, LINC02898, TBX1, ZNF486, ADAM32, RP11-631M6.3, RP11-102M11.1, P2RY13, GPR82, RP11-114F3.5, ZNHIT2, UHRF2P1, TMEM14EP, CKB, CHRM5, APC2, SULT1B1, FBXO15, IGFL4, TMEM212, SLC10A1, NKD2, CKMT2,
RAVER1, INTS1, TBC1D8B, RGMA, SBSPON, RP11-631M6.2, RP1-76C18.1, ARHGAP15, CSMD3, CAPN15, TAS2R18P, EEF1A1P3, DVL1, RP11-453N18.1, NAV3, RNF126, RP4-814D15.1, ATP9B, ZNF598, LA16C-431H6.6, FBXW5, OLA1P3, C4BPB, RP11-1023L17.1, TBL3,
PUS1, RPL23AP47, RRS1, CTD-2554C21.2, SLC3A2, SAMD11, ATP10B, NOPCHAP1, CHERP, APOL4, RHBDD3, TRMT61A, FGF13, CUBN, LRRC69, NEDD4, FILIP1L, TMEM45A, TAS2R31, XAF1, AC002075.3, CCDC124, YDJC, HTN1, POLD1,
XKR4, ATAD3A, IGHVII-30-43, QTRT1, PARP15, ZC3H11D, RPL35AP31, RUNX1T1, HTRA4, SPTLC3, RBM14, SHC2, ZDHHC15, RP11-958N24.2, RAB11FIP1P1, DPY19L2P2, WTIP, H2AX, CCDC125, TRAPPC5, SMG1P1, EEF1B2P3, BTBD7P1, AC005943.2, KIAA0825,
C2orf92, RPAP2, ADAT3, SCLY, RP11-677N16.1, COMTD1, SETD1B, RP11-526A4.1, IKZF3, FASTK, SCARF2, ZNF556, UNCX, ABCC9, CYB5R4, KIR3DX1, RP11-452N17.1, GLIPR1L2, ZFPM2, C1orf35, CTU2, ADAMTS4, ADAMTSL3, SLFN12L, MUC21,
GVINP1, TPH2, AP5Z1, BOP1, CYSLTR1, DOHH, TRABD, NME3, MZT2A, UQCC3, RP11-646I6.3, BAHCC1, RPUSD1, RP11-560B16.5, C1orf159, BLOC1S6, PDF, TAF1C, CYP3A5, NEGR1, SRMP2, RP11-532F6.2, SLC7A5P1, DHX34, KLRD1,
NEB, DUS3L, GPR87, KIF26A, WDPCP, LRRN3, SYCP3, REL, HNRNPA1P54, UNC80, ABHD17A, RAB5CP1, FASN, FAM241A, TACR1, HLA-DQA1, OR2B2, RP11-512M8.5, CD163, CCDC122, RP11-380G5.3, CHTF18, RP11-144O23.22, ZNF471, SMG1P4,
TPRXL, PSG4, DUS1L, RP11-958N24.1, RIMKLBP2, RP3-472M2.2, ADCY2, MRPS34, ADM5, UNKL, PKD1P1, OMG, LSMEM1, MYLK3, ADGB, SEC14L6, CYP4F8, H2AC19, CACNA1A, MIDN, ECM2, SELENOO, GTPBP6, RP11-39E3.4, ANKRD30BL

Down-regulated or lower (250):
DSTYK, RP1-152L7.5, APAF1, ALG10, PAPSS2, FBN1, DAG1, ATP11C, RETREG1, CD63, F2RL1, TXNRD3, REEP2, DDR2, TRIM2, RNF139, SLC39A9, BACE2, RP11-507K12.1, PPEF2, GPAT3, YPEL5, ATL3, F11R, CEP15,
GAS1, IFIH1, AMOT, PIP4K2B, LTBP1, SEC61G, FAM171B, RP11-611O2.3, SULF1, GXYLT1, SLC39A10, ACTA2, SNAI2, RASL11A, TLCD4, SLC2A3, PDK3, LIFR, ATP7A, CKMT1A, EGFR, ANK1, ARLN, P4HA2, GLRB,
DCAF7, EIF4E3, PLOD2, KIAA0408, TSPAN5, ADCY1, NRCAM, CD99, RP13-1032I1.10, TBC1D5, PGAP4, CUL4B, C1R, FAT4, MTURN, LAMA4, KCTD12, CLCN3, ENPP4, SH3BGRL, PCDH10, KRTAP19-1, ARRDC4, FAT1, IFI27L2,
TMEM263, BHLHE40, GDF7, PPM1L, MOXD1, ANXA1, ATP1B1, ENO2, ENPP1, WNT5A, C9orf72, TLE5, ITPKB, SCAMP1, ATP11B, NRSN1, PMP22, SLC26A2, SHISA2, SLC9A9, COL4A1, NELL2, CHST3, LAMP2, ADGRG6,
SAMD9, IL6ST, BMPR2, SAT1, CUL7, LNPEP, NEDD1, FAM168A, CYFIP2, NCAM1, OTULINL, TWSG1, GPRC5A, STAT3, ADD2, DPY19L1, TCEAL1, PCYOX1, LRP11, SMARCA1, SLC16A9, TMTC3, ANXA2, ADCK2, DSG2,
BICC1, HOXA13, TRIM32, SESTD1, ITM2B, MID2, RARB, DHRS3, RB1, CAV1, SERPINB6, OPTN, CLSTN1, CD109, GM2A, ERI2, SPATA18, GPR161, SPARC, VAMP8, NEO1, PARM1, RNY4P13, FOXD1, CMTM4,
MIMS2, NPTN, KAT2B, GPC4, CDKN1A, SELENOP, ELAVL1, TMEM117, GABARAP, BBS10, FBN2, ABCA1, SEMA3C, CUEDC2, DSC3, COL5A2, SYK, LGALS3BP, FN1, SGMS2, TNFRSF10B, TMT1A, MAF, UBTD2, VCF1,
DRAM2, B4GALT1, ATRNL1, DNAI3, GPC3, SMIM11B, C1orf74, ARHGEF6, TXNDC16, SCARB2, LANCL1, MGAT5, RRM2B, GRHPR, PTPRA, TXNIP, RCN2, RCAN3, ORAI3, CCNI, HNRNPA3, PROS1, LONRF2, FSTL1, JAG1,
ARPIN, SLC25A24, RAD54L2, MAP6, COL3A1, KLHL24, CCNG1, ALG10B, CPS1, ZNF608, SERINC1, PCMTD2, ITGA8, GXYLT2, BNIP3L, PTGFRN, IGFBP5, ATP2B4, EIF4EBP2, CNTN1, AHNAK, PDK2, ATP9A, GPRIN1, TP53INP1,
SLC16A14, DENND5B, GNG2, PDK4, CHST15, C14orf132, ZNF395, PDPN, CPE, SLC44A5, GNS, ALDOC, LIPA, SLC44A1, RP11-724O16.1, TMX4, RUNDC3B, PXDN, ING4, KLF10, SLC23A2, LOX, ELOVL7, ZNF32, ARID5B
